Silenced gene: RASGEF1A
Species: Homo sapiens
Database: CM4AI KOLF21J CRISPRi Gene Perturbation Atlas, Harmonizome

Up-regulated genes (256):
ACSF2, ADAM33, ADGB, ADH1A, ADPRM, AIPL1, ALDH3A1, ALLC, ALOX15, ALX4, ANKRD33, ANKRD33B, ANXA13, AQP7, ARSF, ASIC3, ATCAY, ATP2B3, BAX, BHLHE41, BNIP5, BRD9, BSX, C16orf78, C1orf162,
C9orf57, CA1, CAGE1, CALCA, CATSPERZ, CBLC, CCDC141, CCDC152, CCDC17, CCL24, CCL27, CCR9, CD177, CD48, CDH10, CDKN2B, CEP131, CHCT1, CHSY1, CLDN5, CLEC9A, CLIC2, CNTNAP4, COL4A5, CPD,
CPN2, CSNK2A3, CST1, CT55, CTDP1, CXCL1, CXCR2, DDX53, DHX29, DIRAS2, DLK2, DMRTA2, E2F2, EDA2R, EDN3, EGR3, ELF4, ENPP6, ERVV-1, FAM216A, FAU, FCGR3B, FCN3, FGD1, FOXJ1,
FOXP3, FOXS1, FUBP1, GATA3, GBP1, GBX2, GC, GDF5, GFI1, GOLGA6A, GPR52, GRIN3B, GRK5, GRSF1, GYS2, H4C14, HAND1, HAS1, HBA2, HECTD3, HEMK2, HLA-DQA1, HSPBAP1, ICA1, IGFL2,
IGLL1, IL17B, IL31RA, IQCF1, ITGB1BP2, ITK, ITPK1, KCNK16, KDM4B, KIF4B, KIRREL2, KLF2, KLK6, KRTAP13-4, LAMB2, LAT, LGALS12, LGALS3BP, LMAN2L, LOC124905976, LOXL4, LRP11, LY6S, MAGEA12, MAGEA2B,
MAP1LC3C, MAS1, MED13L, MEIKIN, MGAM2, MISP, MIX23, MLX, MSANTD5, MSC, MSR1, MSRB3, MT4, MUC13, MUC5B, MYADML2, MYEOV, MYO16, MYO1H, MYPN, NKX2-6, NOG, NPAP1, NPM2, NPR3,
NSD1, NUPR1, NUTM2E, NXPE3, ODF4, OPN5, OPTN, OR2A1, OR52E5, OR56A4, OVOL1, PCDHGA3, PDCD1LG2, PDE1B, PDE7B, PDF, PGAM4, PGBDF, PHF20, PHGDH, PITX2, PLEKHJ1, PLPP4, PNLIPRP2, PNPLA4,
PPP1R14D, PPP6R2, PRDM16, PRELID3B, PRKAB2, PRM1, PRRX1, PTCRA, PTP4A1, RAB40AL, RAMP2, RASEF, REN, RGS14, RGS8, RGS9, RP1, RSPO3, RTP1, S100A5, SELPLG, SERPINA11, SERPIND1, SERTM2, SESN2,
SLC12A3, SLC23A3, SLC26A2, SLC28A1, SLC30A3, SLC38A3, SLC46A3, SP5, SPATA12, SPDYE17, SPG11, SPTBN5, STAP1, SUB1, SUN2, SUPT20HL1, TAT, TBX3, TENT4A, THEMIS, THOC5, THRSP, THTPA, TLNRD1, TLR6,
TLR7, TMCO1, TMED6, TMEM225B, TMEM235, TMEM52B, TNS4, TRIM73, TRMT61A, TSKS, TSSK1B, TTC28, TTLL13, TYW3, UBA7, UGT2B17, USP26, UTS2, VAV1, VSIR, VTI1A, WAS, XBP1, XKR3, ZC3H11D,
ZIC4, ZNF593, ZNF705D, ZNF728, ZNF749, ZSCAN16
